# Decitabine_NCI-H2347

Organism: Homo sapiens
Source: Harmonizome dataset Tahoe Therapeutics Tahoe 100M Perturbation Atlas
Set type: drug perturbation
Association: gene-drug perturbation associations by differential expression of gene following drug perturbation
Measurement: gene expression by RNA-seq

Decitabine perturbation in NCI-H2347 cell line (Tahoe Therapeutics)

Increased expression (100):
MYH9, HSP90AB1, PLEC, FN1, LOC112694756, HSP90AA1, NDRG1, EEF2, HSP90B1, RPL3, HSPA8, MSN, CALR, TOP2A, ARRDC3, APLP2, UBC, GAPDH, EEF1A1, LAMC2, PPIA, H1-4, AHNAK, FLNA, MT2A,
HNRNPH1, MKI67, TMSB4X, DSPP, PKM, HSPA5, ELF3, MYL6, TPI1, PABPC1, RPL4, HNRNPA1, ENO1, TPM3, EIF4H, GPRC5A, RHOA, ITGA2, HSPA1B, POTEF, TUBB4B, NAV2, CTSB, SEPTIN9, ATP5F1B,
RPS6, PSMD2, HDLBP, HMGN2, SDC4, TACSTD2, PPP1R15A, PABPN1, ITGA3, H1-10, KTN1, HSPA9, RPS4X, PRKDC, SPTBN1, HUWE1, SET, TNIP1, BRD2, DDIT4, RPS18, EIF4A1, MUC1, CD9, UPP1,
RPL29, SUPT5H, YBX1, NACA, SPINT2, DNAJC5, AP2M1, TXNIP, TUBA1B, ST14, RPL14, HSPA1A, SMC4, HDGF, NONO, DYNC1H1, CENPF, KIAA1217, EPCAM, HSPD1, SSRP1, TUBA1C, RPL23A, PLAUR, FHIT

Decreased expression (100):
FNDC3B ACTG1 TSC22D2 TMSB10 KMT2E ALCAM LMO7 TRIO FAM13A PTMA ANXA2 GRB10 PTK2 RBPJ LPP DCBLD2 CSTB ASPH STRN3 GPBP1 EXT1 ZNF292 BHLHE40 MARCHF6 PDLIM5
LIMCH1 CD2AP DYRK1A KDM5B RBM39 ZFAND3 ZSWIM6 ABL2 ARID4B RAB1A CD55 TPT1 HNRNPC ERBIN IGFBP3 COPA FHIP1A RLF SMURF2 RPS3 JMJD1C RASA2 RNF145 UBE2E2 FTL
NIPBL GNB1 EPS8 NAMPT SAMD4A RPL35A TMEM263 PARD3 RASAL2 LCORL NPEPPS FBXO32 KMT2C MEF2A YWHAZ MAP4K5 TBL1XR1 TM4SF1 FXR1 WASF2 INPP4B ARIH1 PUM2 NR3C2 UBR5
IFRD1 TFG SH3KBP1 FBXO11 RPL37A CERT1 MYO6 USP15 RICTOR SLC38A1 SEC24D ATP1B1 CDC73 RYBP RALGPS2 ZNF207 GARS1 NFKBIZ S100A10 SENP6 TRA2A RAB10 NR3C1 IFITM3 RPS29
